Set: SB-2343
Species: Homo sapiens
Database: Enrichr library LINCS L1000 Chem Pert Consensus Sigs
Set type: genes differentially expressed after treatment with a drug or compound
Resource: https://maayanlab.cloud/sigcom-lincs/#/Download

Up-regulated or higher (243):
A2M, ABCA1, ABCC3, ABCG1, ACSL5, ADAM28, ADGRF5, ADGRG6, ADORA2B, AKAP9, AKT3, ALDH5A1, ALG13, ALOX5AP, AMPD3, ARG1, ASPM, ATG14, ATP5MC2, ATP8B1, ATP9A, BCL2, BNIP3L, BPI, BRD8,
BTBD3, BTF3, C2CD5, CA12, CALCOCO1, CALML5, CAMLG, CASD1, CCDC28A, CCN2, CD200, CD302, CD44, CD74, CD93, CDC25B, CDK19, CDK5RAP3, CDKN1B, CELF2, CEP57, CEP68, CHI3L1, CLC, CLEC2B,
COQ8A, CP, CXCL14, DAPK1, DEFA4, DEPP1, DUSP6, EEF2, EFHC1, EFNA1, EIF3D, EIF3E, EIF3H, EIF3L, EIF4B, EPS8, EZH1, F2R, F2RL1, FANCL, FBXW12, FCGBP, FMOD, FN1, FNBP4,
FOXO1, FOXO4, FRYL, FUBP1, GCC2, GOLGA8A, GOLGA8H, GPM6B, GPR137B, GPRC5B, GSPT2, GUSB, HBP1, HECA, HEY1, HLA-DMA, HLA-DPB1, HLA-DRA, HLA-DRB1, HNRNPA3, HOPX, HSD17B11, HSD17B2, ID4, IGBP1,
IKBKB, IMPDH2, INAVA, INHBB, IRS1, IRS2, ITPKB, JAG1, JMJD1C, KCNN4, KIF11, KLF6, KLHDC2, KMT5B, LAMA3, LAMA4, LAMC2, LAPTM5, LETMD1, LIF, LMBRD1, LONP2, LOXL2, LXN, MANSC1,
MAPK8IP3, MARCKS, MARF1, MAST4, MATN2, MEIS1, MGLL, MMP7, MMP9, MNT, MRE11, MTA1, MTMR11, MTR, MXI1, MYC, NAP1L1, NBR1, NDC80, NNMT, NOP53, NOTCH2NLA, NPIPA1, NPIPB3, NUP62,
OFD1, OGT, OPHN1, PABPC3, PAN2, PAPSS2, PCMTD2, PCNA, PDCD4, PDE10A, PDGFD, PHIP, PHLPP1, PIK3C3, PIK3IP1, PIM1, PLAT, PLCB4, PLEKHA5, PLEKHM1, PNISR, PNMA2, PNRC1, PPARG, PPP2R5C,
PRAF2, PRG2, PRIM1, PROM1, PSIP1, PTPRE, RAB13, RASSF2, RETREG2, RGS10, RGS5, RNASE3, RNASET2, RNMT, RPS6KA5, RUFY2, S100P, SCGB2A1, SELENOP, SETBP1, SLC25A37, SLC25A6, SLC26A2, SLC35E2B, SLC43A3,
SLPI, SMARCC2, SMC1A, SORL1, SPARCL1, SPINK2, SPRED2, SPRY1, SPRY2, STAG2, STEAP3, STON1, SYF2, TCF4, TCN1, TFPI, TFPI2, TIMM9, TLE1, TLE4, TMEM63A, TMX4, TNFSF10, TNS3, TRIB1,
TTC17, TUBB2B, TXNIP, UBR7, USP9X, UXT, VCAM1, VPS51, WDR45, WDTC1, YBX3, ZBTB18, ZBTB20, ZBTB38, ZNF217, ZNF277, ZNF395, ZNF83

Down-regulated or lower (239):
CASP7, PMAIP1, CTH, PGAM1, TMEM70, HMOX1, DNAJB1, PIK3R3, EIF4A3, PDXK, SCD, YME1L1, TUBB6, AP1S1, XPOT, SC5D, CDC6, SELENOT, PSMA4, PSAT1, HSPB1, LMO4, CDS1, ANXA2, IDH3A,
ARPC1A, JPT1, TXNRD1, SLC7A11, PTP4A1, ALDOC, PTGDS, ANXA6, PSMD3, SLC35B1, ITGAE, ERG28, GADD45B, EIF1AY, IGFBP5, RAD23B, ZMPSTE24, AKIRIN1, LSS, IDI1, FADS2, GCH1, CTSZ, HSPH1, CEBPG,
CDC25A, GTF2A2, CCDC86, CDKN1A, DCPH1, TPM4, CLIC3, CORO1C, GCLM, MSMO1, SORD, SPTSSA, PCK2, ABHD4, CSTA, GLRX2, HACD1, CSTB, ACACA, PREB, DHCR24, TRIAP1, ALDH1A1, TIGAR, CYCS,
FGL2, FADS1, GPNMB, SOCS1, ATP6V0B, S100A10, HMGCR, DNAJA1, HMGCS1, SERP1, SLC2A6, XBP1, SIAH2, NME1, RNH1, NUP58, JMJD6, GBP1, IL1RN, PFN2, YRDC, CHAC1, DDIT4, BAG2, ARPC5L,
EBP, APOC1, CENPX, ACAT2, ATP1B3, SLC2A3, E2F2, PHGDH, CXCL11, IL13RA2, TRIB3, ODC1, STIMATE, DHCR7, RBP1, HSPE1, LRIF1, TPD52, DCXR, NAT1, TIMM17A, ACOT7, CKS2, TBC1D9, PTS,
MRPL49, CYB5A, CYB5B, PPM1H, RAP1GDS1, MLLT11, FTH1, NUPR1, CACYBP, RIT1, HSPA4L, PSMD11, SLC19A2, TUBG1, USP18, PNP, BLVRB, UNC13B, PRPF4, SAMHD1, GFPT1, MSMB, SERPINA5, GALE, RRP1B,
NQO1, IDH1, PSMD12, FASN, MMP12, LGR5, GDF15, BASP1, ASNS, SQLE, ATG101, ARG2, ATP6V1B2, CXCL9, TSPAN13, TAP1, NSDHL, ESRP1, PIR, KRT19, CYP51A1, CXCL10, IFI30, TOB1, SLC31A1,
IRX5, AKR1C3, RDH11, ISG15, ME1, CDH1, AK4, IDO1, CHORDC1, LSM1, NEU1, DUSP14, INSIG1, RAD51C, ACLY, ATF5, PYCR1, VCP, QDPR, ROBO1, PGC, PGD, IGFBP2, CARMIL1, STC2,
AIMP2, SEC13, PSPH, HSPA5, SLC3A2, PSMB3, ARL3, NHERF1, ARF4, P2RX5, SLC25A4, MTHFD2, ATF3, RAB5IF, CBS, KRT15, MRPL42, G6PD, RRS1, TPD52L1, INHBE, UCHL1, FLRT3, SLC7A5, PEA15,
PELO, ABHD6, GLRX, SSX2IP, SIK1, LRRC59, IGFBP6, STIP1, HIGD1A, VSNL1, LAMP3, SRPRB, FGFR3, NKX3-1
